Organism: Homo sapiens
Source: CM4AI KOLF21J CRISPRi Gene Perturbation Atlas, Harmonizome

Up-regulated genes (266):
NPIPB8, DNAH12, CXCL1, COX7A1, HMGB4, SLC16A8, CHCT1, KCNH1, TBC1D7-LOC100130357, SLC25A41, TPPP, ZBTB22, ZAR1, CYP2A6, ANKRD33, C6orf52, GPR55, CENPV, TPBGL, F13B, GPR149, LAMB4, PPP3CB, NIPSNAP3B, OR11H4,
TMPRSS5, RRAD, DHRS9, PACC1, PLGLB1, MOV10, ANKRD26, GPR75, ZDHHC9, LMOD1, RFPL2, AQP9, CITED1, CDK16, DNAJC18, ADAD2, C9, MYOM1, TPPP3, HECW1, HNRNPH1, CCDC121, SYNGR4, DCLRE1C, PLA2G4E,
WNK4, LRATD2, LGSN, ASIC3, SPATA46, GZMM, EFCAB3, LY6K, TMPRSS3, KCNE2, NAA11, COPG2, OVGP1, MYOM3, CXCL16, APOC4, FOXC1, SELL, FIG4, RNF228, ZFX, HPGDS, FEM1A, ZNF705A, AQP1,
PPA1, FGF18, NDST4, ABLIM3, AQP7, CARD9, TMEM215, CNGB1, BMP2, PUS1, KL, FGF9, TG, OR1C1, TP53I13, GSTT2B, TOGARAM1, PLA2G4D, OXGR1, IZUMO3, MYH13, EXOC3L1, MPPED2, ITGB6, ATP8B4,
SMARCE1, TMEM213, BSND, CDK14, LRRC38, ITK, NOXRED1, TRIM46, ACTR3C, TEKT2, HORMAD1, EPHA5, KHDC3L, OSGEPL1, ASTL, STOML3, TMCO4, OASL, TIGIT, TPM1, GPKOW, PSPH, ARHGAP20, RNASE11, PLB1,
ALDH8A1, MED29, IL21R, S100A2, C20orf204, TMEM129, PRTN3, CYBA, FSCN2, ZNF100, LMX1A, CCDC78, PCDHB6, WEE2, FOLR3, DEFB134, IFITM5, VAV1, TBX4, KCNJ5, MEIS1, ZNF441, TGM3, TNFSF4, TTC22,
H2BW1, SYBU, ARL5C, NPIPB7, SCN2B, SLC9A2, LRCOL1, TENT5D, ONECUT3, C5AR2, WNT7B, TEX13D, APOD, ADGRG1, GGT5, KLHL33, INSRR, CFAP65, CH25H, PLCXD3, SAA1, CFAP69, STAMBPL1, STAP1, BATF,
SP100, KLK2, SPINK2, ZNF503, LGI1, CCL27, CXCR4, ART3, CYP8B1, HLX, UPB1, SPMIP10, GRIN3B, GOLGA8K, ZNF142, PCDHGA3, BCAP29, CXorf65, ARLN, FAM13C, CD164L2, SLC5A9, ATP1A4, MS4A18, KCNJ15,
HCRTR2, LGALS12, DBH, NPL, SPMIP8, GANAB, LIPJ, LRRC14B, SLC17A7, EML3, TEKT5, CLNK, CDH5, PCDHGA7, S100A14, RNF39, SLC38A10, OVOL1, HPGD, LDHAL6A, GPR151, C8orf48, SF3A3, RASAL3, CCDC178,
MROH2A, PKP2, C6orf58, METTL6, ITGA10, FGF21, MPIG6B, ZNF98, SPON2, IRF2BPL, SHOX, MCCD1, JCHAIN, GLOD5, RBBP8NL, SEC23IP, NLRP1, LUC7L2, HSF5, SUPT20HL2, AGR2, SLC14A1, RGS4, POMC, ZNF324B,
FRK, ISM2, CLDN9, CCDC68, FIBIN, CA7, CCL16, SHISA3, OR10A2, NDUFS1, KLF5, SMC5, GSTT2, ZC3H12D, NKPD1, GALNTL5

Silenced gene: RUFY3
